# Neurod1 Conditional KO under Crx promoter mouse GSE35396 sample 3091

Organism: Mus musculus
Source: Enrichr library Gene Perturbations from GEO
Set type: genes differentially expressed after knockdown, knockout, mutation or overexpression of the named gene
Resource: http://www.ncbi.nlm.nih.gov/geo/

Up-regulated or higher (221):
Idi1, Fads2b, Pdxp, Nmnat2, Gpx4, Pomp, Abracl, Snrpd2, Glb1l3, Cox7a2, Bcar3, Sar1b, St8sia3, Pebp1, Tram1l1, Cnih1, 2310007O11Rik, Oaz1-ps, Tmem86a, Rpl13a, Iscu, Srp14, Gnat2, BC052688, Mrpl32,
Rgr, Psat1, Mfge8, Psmb5, Hexa, Guk1, Gm15706, Tma7, Saraf, Ube2t, Rbm20, Bnip3l, Mrfap1, Ndufs7, Dusp1, Slc25a22, Skp1, Tmco1, Sptssa, Tmeff1, Sag, Rpl38, Rps28, Gzmm, Ss18l2,
Rpl27, Zfp955a, Arpc1a, Myog, Med31, Etfa, Trmt10b, Acyp2, Piwil4, GM20249, Dlk1, Aplp1, Rpl17-ps10, Pfkm, Ddx25, Gpat3, Eef1a1, Pla2g7, Tmem230, Gng13, Crabp1, Ndufb5, Il18, Garnl3, Syt4,
Hsph1, Dpy30, Selenbp1, Prcd, Eif1b, Tmcc2, Scg2, Ndufv2, Selenok, F2rl1, Ndufb4c, Ndufa1, Hbb-b1, Chga, Dnajb2, Gm10268, Jagn1, Rsl24d1, Fhod3, Phpt1, Egln1, GM3601, Rps27rt, Tac4, Lonrf1,
Reep2, Ddit4, Syt9, Atp6ap1, Timm8b, Kif22, Txndc9, Atp1b3, Acot13, LOC630855, Higd2a, Ndufb11, Shmt1, Hba-a2, Sez6l, Cbln1, Lyplal1, Sdhaf4, Sec23a, Hspa5, Atp5pf, Amd1, Gm10335, Scg5, Atp6v0e,
Atp5f1e, Rps14, Ndufs5, H2az2, Trim17, Sms, Pfn2, Rpl27a, Psma2, Arl6ip5, Bex3, Mpp3, Ttyh1, Clstn3, Rmdn3, Crygb, Fabp12, Mrps6, Cga, A930003A15Rik, Vps28, Klhl23, Glycam1, Mims2, Ncald,
Gjd2, Chchd2, Mrpl41, Mrpl22, Hsd11b1, Rpl37a, Slc24a1, Gm4792, Rps3a1, Rps11, Fabp5, Mt2, Cox6a1, Slc17a6, Mlc1, Krt18, Plekhb1, Ccdc136, Ca2, Saxo6, Alad, Dhrs1, B4galt7, Fam107a, Pde6g,
Eif3k, Slc7a5, S100a9, Dynlt1a, Rpl14-ps1, Dmac1, Ppa2, Adora1, H2bc13, Tmem256, Tceal9, H3f5, Rpl15, Tuba4a, Cacna2d3, Tmem229b, Wasf1, Rpl36, Cox6b2, Tmem101, Slc25a14, Apbb1, Cst3, Rom1, 1700042O10Rik,
Cartpt, Slc3a2, Rpl32, Ypel5, Cd81, Sgpp2, Tmem218, Ppp1cc, Kcnj14, Bpgm, LOC433053, Atp6v1g1, Rpl23a, Rftn1, Dcaf11, Zdhhc5, Gstp1, Dennd2b, Hcn3, Ndufv3, Atp5me

Down-regulated or lower (378):
Ccdc3, Tyrobp, Mxra8, Sfrp2, Hexb, Vcl, Fyco1, Pcolce, Snhg11, Scara3, Tjp1, Tgtp1, Fgl2, Tpm4, Zbtb20, Ddr2, Wsb1, D10Ertd709e, Efemp1, H2-Aa, Cfh, Lum, Ppp2r1a, Kctd12, Gm14326,
Bcl6b, Copb2, H2-T24, Rhoc, Mpp4, Rnf213, Pdgfrl, Zranb1, Reck, Nrp1, A430102J17Rik, Nupr1, H2-T23, Msn, Spp1, LHFP, AI503316, Vwf, Zfp931, Dcn, Pxn, Ttc13, Zscan26, Neat1, Plpp3,
Ctdsp1, Leng8, Sfxn3, Zfp36l1, Nptn, Hspa2, Fat1, Gm12191, Cpxm1, Gnat1, Gjb2, Hnrnpa0, Slc16a2, Cmtm6, Gdf10, Crip1, E330037M01Rik, Smoc1, H2-L, Vtn, Cdh11, Rabggtb, Brd9, Smad7, Cpne1,
Gm4076, Mmp2, Lbr, Bgn, Ly6e, Tek, Map3k1, Adgrg6, Rapgef2, Slco1c1, Comp, Clec14a, Myl12a, Itm2a, B4galt1, Col1a1, Id2, Hdac1, Cox7a2l, 5930436O19Rik, Epyc, Txnip, Igha, Rps19, Alpl,
Gm5589, Nedd8, S100a6, Hnrnpdl, Supt16, Pls3, Prelp, Htr2c, LOC100503186, Bglap2, Itpripl2, Aplnr, Cd163, Matn2, Ptprm, Clic4, Dpy19l4, F5, Slc4a10, Hnrnpa2b1, A530017D24Rik, Lars1, Calcoco1, Elovl5, Gm5643,
Thbs2, Col5a2, Trim36, Tpm2, Mmp13, Vat1l, Six1, Fus, Igfbp5, Gsta4, Tgfbi, Ddx3x, Tmbim1, Cav1, Mfap4, Cpz, A130040M12Rik, Cstpp1, Eea1, Gjb6, Mpz, Psme1, 2610005L07Rik, Cd74, Slc26a7,
9230108I15Rik, Malat1, Stab1, Ctsh, Tmem176a, Islr, Fxyd1, Atp1a2, En2, Trpm3, Sfrp4, Ythdc1, Col3a1, GM20309, Fstl1, Col6a1, Tmem88, Slc38a6, Eno1b, Col14a1, 9530086O07Rik, Cnn2, Carmil1, 5330406M23Rik, Gpx3,
A130004G11Rik, Esyt2, Gm6682, Lrp1, Fcgrt, Mrc2, Kcnj13, Mdfic, Foxd1, Mcpt4, Timp2, Fap, Dnajc7, Fcer1g, Notch3, Col8a2, Tubb5, E430024C06RIK, Gm4354, H2-Eb1, Itfg2, Klf10, Ski, Ddx5, Foxc2,
Adgra2, Mical3, Neurod1, Ifi30, Psmb7, Itm2b, Sh3bgrl3, Rdh5, Bag6, Epas1, Pdgfrb, Vim, Pmp22, Serping1, Grn, Sparc, Slc16a9, Gsn, Igfbp7, Rtl8c, Xlr4c, Pltp, Trf, Serpinh1, Myl9,
Bmper, 2610028L16Rik, Ptprb, Serpinf1, Pla2g4a, H19, 2210419D22Rik, Ifitm2, 5830411K21RIK, Emb, Dazap2, Rpgrip1, Shisa3, Fam204a, Cp, Dse, Ago1, Mir100hg, Ptgds, Plagl1, Pgam1, Col1a2, Spint2, Antxr1, Pcp4,
Sned1, Col6a2, Cyp1b1, Id3, Cltc, Ankrd13a, Gbp7, Fmod, Chsy1, Mapk1ip1, 2900017F05Rik, Moxd1, Gas1, Cldn11, Col6a3, Gpm6a, C1qb, Polr2l, Fxyd5, Sulf2, Prr32, Clic6, BC094435, Ndrg1, Rhob,
Septin11, Gja1, Tpp1, Cma1, Anxa5, Ramp2, Lmo2, Sowahc, Clec2d, Olfml3, Myadm, 2700079J08Rik, Unc80, Emcn, Gm6402, Gstm2, C1rb, Gm11847, Ifitm3, Gltp, Gm6787, Unkl, Slc38a2, Tmed9, Lyz1,
Rcn3, Slc39a1, Tagln, Cirbp, Foxc1, Tmem176b, Slc6a20a, Thbs1, Nedd4, Strip2, S100a11, Postn, Igfbp4, Tsc22d1, Actr3, Fkbp9, Igkv6-23, Kcne4, Igf1, Lrrc58, Ccl21a, 5230400M03Rik, Rbm7, Dnase2a, Slc47a1,
F13a1, Cep85, Mgp, Omd, Lrit1, Dhrs3, Kdm4c, Ecm1, Marcks, Ogn, Aqp1, Sostdc1, Upf3b, Eno1, Swi5, A330023F24Rik, A130088B03Rik, Rnase4, Actb, Col4a1, Rbm45, Abcg2, Dek, Tgm2, Abcb1a,
Pros1, Col4a2, Fmo1, Igf2, Ackr1, Akap12, Aebp1, Acta2, Rgs5, Apod, Pkd2, Ampd3, Shisa4, Actg1, Mrc1, Furin, B2m, Atp11a, Prdx1, Fam174c, Xist, Flna, Htra1, Tet2, Ccn2,
Cxcl12, Itpr1, Abcg1

Study: GSE35396
